BRD-K23875128_Rho kinase inhibitor III [rockout]_SKLU1_6.0_h_10.0_um
Homo sapiens, Harmonizome dataset LINCS L1000 CMAP Signatures of Differentially Expressed Genes for Small Molecules

Set type: small molecule perturbation
Association: gene-small molecule associations by differential expression of gene following small molecule perturbation
Measurement: gene expression by L1000 assay

Increased expression (54):
1060P11.3, ACSL1, ADA2, ANPEP, ANXA3, AREG, C5AR1, CASP2, CFD, CYBB, EIF1AY, EIF5A, FABP4, FKBP5, FN1, GLUL, GOLGA8A, GOLGA8B, GSTM3, HMGA2, HNRNPD, HNRNPH1, IL1R2, IRS2, KCTD14,
KIF1A, KRT14, MLXIP, MME, MT1E, NAT1, NDRG1, NFIL3, NFKBIA, NPY1R, PECAM1, PFKFB3, PTPRE, RARRES2, RHOB, RNF128, S100A14, SERPINE1, SSR3, SULF1, SYBU, TFF3, THBS1, TLR4, TSC22D3,
TXNDC9, TXNIP, ZBTB16, ZNF586

Decreased expression (56):
- ALDH3A1 (aldehyde dehydrogenase 3 family member A1)
- ATF3 (activating transcription factor 3)
- BAG2 (BAG cochaperone 2)
- BEX3 (brain expressed X-linked 3)
- BLNK (B cell linker)
- BPHL (biphenyl hydrolase like)
- CBR3 (carbonyl reductase 3)
- CCL5 (C-C motif chemokine ligand 5)
- CD24 (CD24 molecule)
- CD74 (CD74 molecule)
- CLDN4 (claudin 4)
- CLIC4 (CLIC family member 4)
- DIPK1A (divergent protein kinase domain 1A)
- ENPP1 (ectonucleotide pyrophosphatase/phosphodiesterase 1)
- ENPP2 (ectonucleotide pyrophosphatase/phosphodiesterase 2)
- FGF13 (fibroblast growth factor 13)
- FNBP1 (formin binding protein 1)
- FSD1 (fibronectin type III and SPRY domain containing 1)
- GABRP (gamma-aminobutyric acid type A receptor subunit pi)
- GNAS (GNAS complex locus)
- HMOX1 (heme oxygenase 1)
- HSD17B6 (hydroxysteroid 17-beta dehydrogenase 6)
- IDO1 (indoleamine 2,3-dioxygenase 1)
- IER3 (immediate early response 3)
- IGF2BP3 (insulin like growth factor 2 mRNA binding protein 3)
- IGHM (immunoglobulin heavy constant mu)
- IKZF1 (IKAROS family zinc finger 1)
- IRAG2 (inositol 1,4,5-triphosphate receptor associated 2)
- JUN (Jun proto-oncogene, AP-1 transcription factor subunit)
- KCNMA1 (potassium calcium-activated channel subfamily M alpha 1)
- KIF20A (kinesin family member 20A)
- LMO4 (LIM domain only 4)
- MAP7 (microtubule associated protein 7)
- MARCKS (myristoylated alanine rich protein kinase C substrate)
- NIBAN1 (niban apoptosis regulator 1)
- NKX3-1 (NK3 homeobox 1)
- NUPR1 (nuclear protein 1, transcriptional regulator)
- OAT (ornithine aminotransferase)
- PIR (pirin)
- PLAGL1 (PLAG1 like zinc finger 1)
- PSPH (phosphoserine phosphatase)
- PTGDS (prostaglandin D2 synthase)
- PTN (pleiotrophin)
- RBFOX2 (RNA binding fox-1 homolog 2)
- RFC2 (replication factor C subunit 2)
- RPL37A (ribosomal protein L37a)
- RPL38 (ribosomal protein L38)
- S100P (S100 calcium binding protein P)
- SCGB2A1 (secretoglobin family 2A member 1)
- SCRG1 (stimulator of chondrogenesis 1)
- SOX9 (SRY-box transcription factor 9)
- STC1 (stanniocalcin 1)
- SUPV3L1 (Suv3 like RNA helicase)
- TCF4 (transcription factor 4)
- TMEM158 (transmembrane protein 158)
- TNFSF10 (TNF superfamily member 10)
